USP11
Homo sapiens, CM4AI KOLF21J CRISPRi Gene Perturbation Atlas, Harmonizome

Up-regulated genes (255):
ABCB4 ABCF3 ACRBP ACTR3C ADAD1 ADAM18 AGAP2 AKR1C2 ANKRD2 ANXA8 APOBEC3A APOH ARL13A ARRB1 ARX ASIC3 ASIP ATP8B2 ATXN7L3 AZGP1 BBS5 BCO1 BHLHA9 BOLL C10orf67
C9orf152 CALML6 CALY CATSPER1 CBLN3 CCDC196 CCDC6 CCN3 CCNO CCNP CDH22 CDK20 CDON CELA1 CELF6 CERKL CFAP77 CHFR CHP2 CIB3 CIMAP1B CLDN16 CNTNAP4 COL15A1 COL24A1
COX7B2 CPHXL CPLX1 CPNE7 CPO CRACD CRYGA CSTL1 CXCL13 CXCL14 CYP4B1 DAW1 DCAF8L1 DCHS1 DEFB131B DGCR6 DLX3 DNAAF6 DNAJB13 DSG3 DTD1 EFCAB11 EGLN1 ENO1 ENTHD1
EPO ERFL F11 FBL FBXO40 FGA FGF21 FGFR3 FGL2 FLNB GAL3ST2 GALNT15 GAPDHS GCNT3 GCSAM GIPC3 GJB3 GLUD2 GMFG GNGT2 GOLGA6B GOLGA8H GOLT1A GPANK1 GPR34
GPR37L1 GRIN1 GRM8 H1-8 H2AJ H3-5 H4C9 HARS1 HCRTR2 HES3 HGS HSPA1L HSPD1 HUNK ICE1 IGFL3 IGLON5 IL1B IL1R1 IL33 IL5 IRF8 ISCA1 KANK4 KCNA6
KLF2 KLHL10 KLHL41 KLK3 KRT36 LCT LMNTD1 LOC122455342 LOX LRRN1 MAB21L2 MAP1LC3A MB21D2 MIA MICU1 MISP MOGAT3 MPL MROH7 MS4A5 MST1R MUC19 MUC22 MYBL1 MYMK
NARS1 NCAPD2 NCK2 NFAM1 NLRP7 NMUR1 NOMO2 NRAS NRCAM NSG2 NTSR1 OLFM1 OR52A5 PABIR2 PADI1 PARP15 PASD1 PECAM1 PHOX2A PIK3CB PITX3 PKP1 PLA1A PNMA5 PPP1CB
PPP1R14C PRB1 PRDM6 PRDM7 PRICKLE4 PROZ PRR22 PSMD12 PSMD14 PTGES2 PTH2 PTP4A1 RABEP1 RAD51 RBBP8NL RBP2 RGPD3 RPE65 RRH RUFY4 SCGN SCNN1B SERPINB2 SFTPA2 SGCG
SLC12A3 SLC16A8 SLC17A6 SLC22A7 SLC30A2 SLC38A11 SLC47A2 SMC3 SMIM36 SMIM8 SNAPC4 SPG7 SPINDOC SPMIP3 ST6GALNAC2 STON1 SV2B SYNE3 SYT15B TBPL2 TBX15 TBX20 TBX3 TEKT1 TERB1
THSD8 TLR1 TLR5 TMEM184A TMEM235 TMEM255A TMPRSS11A TMPRSS15 TMPRSS3 TNFAIP3 TNNT2 TPT1 TSC1 TSSK3 UCP3 UPK1A VASH2 VEGFA VKORC1L1 VSIG10L2 VXN WFDC9 XPO6 XRCC5 ZBED1
ZBED6 ZCCHC18 ZMYND10 ZNF207 ZNF705A
